Organism: Homo sapiens
Source: Harmonizome dataset CMAP Signatures of Differentially Expressed Genes for Small Molecules
Set type: small molecule perturbation
Association: gene-small molecule associations by differential expression of gene following small molecule perturbation
Measurement: gene expression by microarray

Increased expression (99):
- ADAMTS13 (ADAM metallopeptidase with thrombospondin type 1 motif 13)
- AHSP (alpha hemoglobin stabilizing protein)
- ALCAM (activated leukocyte cell adhesion molecule)
- ALDOAP2 (ALDOA pseudogene 2)
- ALK (ALK receptor tyrosine kinase)
- ALOX15 (arachidonate 15-lipoxygenase)
- ARPIN (actin related protein 2/3 complex inhibitor)
- ASAP3 (ArfGAP with SH3 domain, ankyrin repeat and PH domain 3)
- AUTS2 (activator of transcription and developmental regulator AUTS2)
- BCL2L10 (BCL2 like 10)
- BDKRB1 (bradykinin receptor B1)
- BGLAP (bone gamma-carboxyglutamate protein)
- BLTP3B (bridge-like lipid transfer protein family member 3B)
- BLZF1 (basic leucine zipper nuclear factor 1)
- BRF1 (BRF1 general transcription factor IIIB subunit)
- C19orf73 (chromosome 19 open reading frame 73)
- CAPN9 (calpain 9)
- CASP10 (caspase 10)
- CDHR2 (cadherin related family member 2)
- CEACAM1 (CEA cell adhesion molecule 1)
- CHRNA10 (cholinergic receptor nicotinic alpha 10 subunit)
- CLIC5 (CLIC family member 5)
- CNPY4 (canopy FGF signaling regulator 4)
- DEF6 (DEF6 guanine nucleotide exchange factor)
- DHRS12 (dehydrogenase/reductase 12)
- DOK4 (docking protein 4)
- DRC3 (dynein regulatory complex subunit 3)
- DRD2 (dopamine receptor D2)
- EDNRA (endothelin receptor type A)
- FHL1 (four and a half LIM domains 1)
- FLNC (filamin C)
- FLOT1 (flotillin 1)
- FYB1 (FYN binding protein 1)
- GABRB2 (gamma-aminobutyric acid type A receptor subunit beta2)
- GASK1B (golgi associated kinase 1B)
- GBP1 (guanylate binding protein 1)
- GNAT2 (G protein subunit alpha transducin 2)
- GPATCH4 (G-patch domain containing 4 (gene/pseudogene))
- GRM1 (glutamate metabotropic receptor 1)
- HOXA10 (homeobox A10)
- IDS (iduronate 2-sulfatase)
- IHH (Indian hedgehog signaling molecule)
- IRS4 (insulin receptor substrate 4)
- KCNN1 (potassium calcium-activated channel subfamily N member 1)
- KCNQ3 (potassium voltage-gated channel subfamily Q member 3)
- KDM8 (lysine demethylase 8 (putative))
- KLF13 (KLF transcription factor 13)
- LRP4 (LDL receptor related protein 4)
- LRRC15 (leucine rich repeat containing 15)
- NBL1 (NBL1, DAN family BMP antagonist)
- NDUFAF5 (NADH:ubiquinone oxidoreductase complex assembly factor 5)
- NF1 (neurofibromin 1)
- NKX2-5 (NK2 homeobox 5)
- NUP54 (nucleoporin 54)
- NYNRIN (NYN domain and retroviral integrase containing)
- OR2B6 (olfactory receptor family 2 subfamily B member 6)
- PAPPA (pappalysin 1)
- PARP11 (poly(ADP-ribose) polymerase family member 11)
- PDE3B (phosphodiesterase 3B)
- PDE4D (phosphodiesterase 4D)
- PER1 (period circadian regulator 1)
- PGAM2 (phosphoglycerate mutase 2)
- PLEKHG3 (pleckstrin homology and RhoGEF domain containing G3)
- PLEKHS1 (pleckstrin homology domain containing S1)
- PLXNB2 (plexin B2)
- POMT2 (protein O-mannosyltransferase 2)
- PPARA (peroxisome proliferator activated receptor alpha)
- PSCA (prostate stem cell antigen)
- PSMD5 (proteasome 26S subunit, non-ATPase 5)
- PTGDS (prostaglandin D2 synthase)
- RASA3 (RAS p21 protein activator 3)
- RIMS3 (regulating synaptic membrane exocytosis 3)
- RIN3 (Ras and Rab interactor 3)
- RND1 (Rho family GTPase 1)
- RNF32 (ring finger protein 32)
- RUNX1 (RUNX family transcription factor 1)
- SECTM1 (secreted and transmembrane 1)
- SGK2 (serum/glucocorticoid regulated kinase 2)
- SH3BP2 (SH3 domain binding protein 2)
- SLC2A1 (solute carrier family 2 member 1)
- SLC2A3 (solute carrier family 2 member 3)
- SNAPC4 (small nuclear RNA activating complex polypeptide 4)
- SNCA (synuclein alpha)
- SORBS1 (sorbin and SH3 domain containing 1)
- SYK (spleen associated tyrosine kinase)
- TAT (tyrosine aminotransferase)
- TJAP1 (tight junction associated protein 1)
- TNC (tenascin C)
- TRA (T cell receptor alpha locus)
- TSC22D2 (TSC22 domain family member 2)
- TSPAN9 (tetraspanin 9)
- UMOD (uromodulin)
- VIM (vimentin)
- WDTC1 (WD and tetratricopeptide repeats 1)
- WHRN (whirlin)
- YPEL1 (yippee like 1)
- ZC2HC1C (zinc finger C2HC-type containing 1C)
- ZNF518A (zinc finger protein 518A)
- ZNF646 (zinc finger protein 646)

Decreased expression (98):
- CYP4F12 (cytochrome P450 family 4 subfamily F member 12)
- BCL2L2 (BCL2 like 2)
- DNMT3A (DNA methyltransferase 3 alpha)
- POPDC3 (popeye domain cAMP effector 3)
- NPIPB3 (nuclear pore complex interacting protein family member B3)
- STARD3 (StAR related lipid transfer domain containing 3)
- HERC6 (HECT and RLD domain containing E3 ubiquitin protein ligase family member 6)
- DMTN (dematin actin binding protein)
- SYBU (syntabulin)
- IL22 (interleukin 22)
- EXOC6B (exocyst complex component 6B)
- RNPEPL1 (arginyl aminopeptidase like 1)
- CCNK (cyclin K)
- MYOZ3 (myozenin 3)
- FBRS (fibrosin)
- PIGQ (phosphatidylinositol glycan anchor biosynthesis class Q)
- TLR5 (toll like receptor 5)
- ZFHX2 (zinc finger homeobox 2)
- ZNF276 (zinc finger protein 276)
- ABLIM3 (actin binding LIM protein family member 3)
- HDAC5 (histone deacetylase 5)
- FKBPL (FKBP prolyl isomerase like)
- THBS3 (thrombospondin 3)
- DNAL4 (dynein axonemal light chain 4)
- ZKSCAN3 (zinc finger with KRAB and SCAN domains 3)
- FPGT (fucose-1-phosphate guanylyltransferase)
- CTDP1 (CTD phosphatase 1)
- DGAT1 (diacylglycerol O-acyltransferase 1)
- B3GNT2 (UDP-GlcNAc:betaGal beta-1,3-N-acetylglucosaminyltransferase 2)
- RASAL1 (RAS protein activator like 1)
- SLC12A8 (solute carrier family 12 member 8)
- YIF1B (Yip1 interacting factor homolog B, membrane trafficking protein)
- PCDHGB5 (protocadherin gamma subfamily B, 5)
- ENO3 (enolase 3)
- FKBP10 (FKBP prolyl isomerase 10)
- PMCH (pro-melanin concentrating hormone)
- ZSCAN26 (zinc finger and SCAN domain containing 26)
- CD82 (CD82 molecule)
- VGF (VGF nerve growth factor inducible)
- ATG2A (autophagy related 2A)
- H1-0 (H1.0 linker histone)
- ZNF250 (zinc finger protein 250)
- CAMK1 (calcium/calmodulin dependent protein kinase I)
- BAG4 (BAG cochaperone 4)
- RAB30 (RAB30, member RAS oncogene family)
- PCSK7 (proprotein convertase subtilisin/kexin type 7)
- NALF2 (NALCN channel auxiliary factor 2)
- RGS17 (regulator of G protein signaling 17)
- USP20 (ubiquitin specific peptidase 20)
- MATK (megakaryocyte-associated tyrosine kinase)
- ZNF428 (zinc finger protein 428)
- STRA6 (signaling receptor and transporter of retinol STRA6)
- BMP4 (bone morphogenetic protein 4)
- CORO7 (coronin 7)
- PDP1 (pyruvate dehydrogenase phosphatase catalytic subunit 1)
- SLC67A1-AS (SLC67A1 antisense RNA)
- TRAIP (TRAF interacting protein)
- THRAP3 (thyroid hormone receptor associated protein 3)
- TAB1 (TGF-beta activated kinase 1 (MAP3K7) binding protein 1)
- GPR143 (G protein-coupled receptor 143)
- TCTN2 (tectonic family member 2)
- KLK5 (kallikrein related peptidase 5)
- MAGI1 (membrane associated guanylate kinase, WW and PDZ domain containing 1)
- TUBA3C (tubulin alpha 3c)
- PPIP5K1 (diphosphoinositol pentakisphosphate kinase 1)
- EGFL7 (EGF like domain multiple 7)
- C14orf132 (chromosome 14 open reading frame 132)
- CENPO (centromere protein O)
- NIPAL2 (NIPA like domain containing 2)
- RGP1 (RGP1 partner of RAB6A GEF complex)
- THRB (thyroid hormone receptor beta)
- SAV1 (salvador family WW domain containing protein 1)
- PIGN (phosphatidylinositol glycan anchor biosynthesis class N)
- DAPP1 (dual adaptor of phosphotyrosine and 3-phosphoinositides 1)
- RLN1 (relaxin 1)
- IFT140 (intraflagellar transport 140)
- ABCC6 (ATP binding cassette subfamily C member 6)
- PLCG2 (phospholipase C gamma 2)
- IL17RA (interleukin 17 receptor A)
- TMEM38B (transmembrane protein 38B)
- EDAR (ectodysplasin A receptor)
- CEP97 (centrosomal protein 97)
- POLL (DNA polymerase lambda)
- TYK2 (tyrosine kinase 2)
- FLJ11710
- KLHL25 (kelch like family member 25)
- BAHCC1 (BAH domain and coiled-coil containing 1)
- ETAA1 (ETAA1 activator of ATR kinase)
- OSGEPL1 (O-sialoglycoprotein endopeptidase like 1)
- NPM3 (nucleophosmin/nucleoplasmin 3)
- ELOVL4 (ELOVL fatty acid elongase 4)
- ZNF10 (zinc finger protein 10)
- GDAP1 (ganglioside induced differentiation associated protein 1)
- C5 (complement C5)
- TRPV6 (transient receptor potential cation channel subfamily V member 6)
- PLCD1 (phospholipase C delta 1)
- PRSS16 (serine protease 16)
- MVD (mevalonate diphosphate decarboxylase)

Set: suprofen-3343
